# Remodellers Brg1 Bptf Braf-Driven GSE129620 5

Organism: Mus musculus
Source: Enrichr library RNAseq Automatic GEO Signatures Mouse
Set type: genes differentially expressed between conditions of a GEO RNA-seq study

Up-regulated or higher (250):
Mmp13, Col6a3, Pak1, Hspb7, Sirpa, Cd55, Ecm1, Syt17, Zswim4, Hvcn1, Nqo1, Mrc1, Ly6c1, P4ha3, Gm5884, Ahnak2, Lrrc15, Ggt5, Itgam, Gpr153, Vax2, C1qb, Pdia4, Irx1, Rbpj,
Xdh, Arg1, Srxn1, Grem2, Gbe1, Ly6a, Cd53, Hmox1, Col12a1, Itgax, Stambpl1, Dchs1, Adam8, Ereg, Arl4c, Nrg1, Stab1, Masp1, Vcan, Gja1, Mex3b, Igfbp5, Sema3a, Rps16-ps2, Adgre1,
Eif2s3y, Csf2rb2, Pygl, Slc38a1, Mpeg1, Ank3, Cd274, Gm12671, Glo1-ps, Uty, Fcgr2b, Ptgis, Zfp36l2, Lcp1, Por, Gm5446, Ngf, Ptgs2, Fmo2, Cd300lf, Ces2g, Pla2g4a, Lif, Mmp12, Cacng7,
Htr2a, Epha2, Hmga2, Nr4a2, Serpinb2, Exoc4, Ddx3y, Nos2, Tcfl5, Eps8l2, Procr, Cdh2, Shox2, Ly75, Klra2, Kif1a, Cyth4, Sec16a, Atp1a3, Lgr6, St3gal1, Ptk2b, Rnf24, Mmd, Slc39a10,
Soat1, Atp8b4, Igf2bp2, Gdf15, Lamb1, Sgms2, Notch4, Fbln1, Serinc2, Col24a1, Gm12070, Fbxo32, Kdm5d, Clec7a, Apoe, Il18rap, Asah2, Myo1f, Gm45234, Msr1, Gm10359, Plxna1, Camk1d, Lgi2, Il1rl1,
Uggt1, Fam174b, Gnptab, Cd68, Tnfrsf1b, Layn, Marco, Slco2a1, Atp6v0d2, Mbp, Chst1, Pcdhgb7, Lilrb4a, Cd300ld, Tyrobp, Gpx3, Prkar1b, Mlxip, Raph1, Gm10233, Stox2, Abcc1, Bst1, Vcam1, Sgk1,
Stxbp2, Thy1, Nxn, Nckap1l, Sqstm1, Sh3d19, Slc38a10, Ankrd1, RP23-145I16.3, Pgr, Ctsd, Csf2rb, Fyb2, Fhip1a, Gm5537, Il1rn, Ampd3, Phlda1, Fcgr3, Pi15, Lrig1, Mmp8, Grem1, Wfdc17, Mmp23,
Clmp, Syk, Entpd4, C1qc, Il11, Lyz2, Angptl2, Eif4a-ps4, Lcn2, Apln, Gclc, Angptl4, Gpr35, Ccl6, Zfpm2, Cd80, Pcdh18, Itgb2, Fn1, F13a1, Dock10, Heph, Il4ra, Clec4n, Laptm5,
Asph, C3, Cybb, Gpnmb, Ctla2a, Srgap3, Spp1, Greb1, Jade2, Pitx1, Aplp1, Tnc, Dhrs9, Ass1, Myof, Pkp2, Prl2c2, Errfi1, Ar, Cck, Ptprn, Tbc1d2, Nfkbiz, Ccl9, Gclm,
Dkk2, Lpin3, Egln3, Slc39a14, Sema3e, Ap2m1-ps, Tlr13, Spon2, Ctss, Txnrd1, Pla2g7, Itga11, Loxl3, Tes, Acta1, Tnfrsf23, Abcc4, Hgf, Met, Ugt1a7c, Hk3, Cd36, Fosl1, Cd44, Hmga1

Down-regulated or lower (250):
Osr1, Dpp4, Tmem204, Epb41l4b, Pmp22, Creb3l1, Cwc22, Dact1, Cpxm2, Tgtp1, Adamts5, Adamts1, Cwc22rt1, Tssc4, Siral2, Lmo4, 2900026A02Rik, Rspo3, Coil, Cwc22rt2, Vstm2b, Snrpn, Atp6v0e2, Dio3, Mylk, Metrn,
Fgl2, Sorbs2, Brinp2, Fbn2, Rps28, Ctdspl, Sumo3, Ctnnal1, Fhl1, Cwc22rt6, Bok, Igfbp4, Kcnab1, Afap1l2, Ifit3, Trim30d, Insc, P2ry14, Lmcd1, Foxc1, Art3, Tspan15, Mras, Peg10, Klhl30,
Gal3st2, Limch1, 2310022B05Rik, Cdkn1c, Kazn, Npr3, Gadd45g, Msrb1, Ptx3, Plac9, Sdc2, Dtx4, Fhod1, Aqp1, H2-D1, Spry1, Gm20656, Zic1, Cdo1, Apod, Cwc22rt5, Cp, Rpl24, Prss23, Fbln5,
Oas2, Cldn1, Rasgrp3, Sox10, Cd200, Col15a1, Eya2, Fxyd6, Nppb, Pex5l, Flot1, Rasgef1c, Tfap2b, Il6, Csrp1, Amd1, Meox2, Cfap100, H2-Q4, Mthfd2, Aopep, Parp9, Taf15, Palmd, Ldb2,
Irf7, Ckb, Bmp4, Scpep1, Coch, C2, Samhd1, Cfb, Ube2l6, Xirp1, Arhgef25, Scn7a, Efhd1, Ndufs5, Gjb2, Isg15, Plp1, Atf5, Sh2d4a, Tbxa2r, Rasgrp2, Adora2a, Nr2f2, Gnai1, Pon2,
Gm13340, Ehd3, Smoc2, Rgcc, Vsig1, Fndc1, Gpc3, Calhm5, Cadm4, Afap1l1, Gbp2, Trim12a, Acot2, Lars2, Tmc6, Timp3, Tbx2, Dhrs3, mt-Co2, Lum, Plpp1, Bst2, Wnt4, Tsc22d3, Ptms,
Kng2, Kank4, Abca8a, Apold1, Gfra3, Pag1, Pdgfrl, Psph, Ildr2, Ccn3, Map3k7cl, F3, Rarres1, Dpm3, Islr, Krt7, Oaz2, Eno2, Phgdh, Mal, Endod1, Scel, Gfap, mt-Co1, Mtss1,
Oasl2, Eif2s3x, Lamb2, Nkd2, Dhrs1, Slc1a6, Tnfrsf11b, Serping1, Gabra3, Fam149a, Slc24a3, Trib3, Slc7a5, Aldh1a3, Ntn4, Pnpla3, Id4, Ifi27l2a, mt-Co3, Tspan7, Npy1r, A730049H05Rik, C130074G19Rik, Srpx, Egflam,
Lurap1l, Cspg4, Col28a1, Gjc3, Cth, Rgs8, Psat1, Ifit1, Adgrg1, Irgm1, Aff3, Rasl12, Cpm, Asns, mt-Cytb, Slc1a5, Gpc4, Cwc22rt7, Rpl37rt, Hdgf, Rpl35a, Cav1, Cygb, Pkia, Lbp,
Pdgfb, Rftn1, Lims2, H2bc4, Snta1, Epb41l4a, Igfbp2, Erdr1x, Vstm4, Smpd3, Cwc22rt4, Cd59a, Mboat2, Dcn, Nrbp2, Ramp1, Smarcd3, Tgfb3, Stard5, C4b, Pck2, Xaf1, Foxs1, Adra2a

Study: GSE129620
